Gene set: Results comparison representative microarray quantitative, PMC6307666 (Table1)
Species: Homo sapiens
Database: Enrichr library Table Mining of CRISPR Studies
Study: PMC6307666
Set type: hits from tables of published CRISPR screens

Genes (13):
FABP3, WNT9B, LCN2, PPARA, KISS1, POMC, SLC6A13, ADIPOR2, FFAR4, FITM1, LEP, GPAM, WNT3
